Gene set: Spironolactone-300 mg/kg in CMC-Rat-Kidney-3d
Species: Rattus norvegicus
Database: Enrichr library DrugMatrix
Set type: genes differentially expressed in rat or human cells and tissues after a compound
Resource: https://ntp.niehs.nih.gov/drugmatrix/

Up-regulated or higher (298):
Etnk1, Tmem51, Tsku, Rmdn3, Atp6v1c1, Picalm, F3, Plpp5, Rpl10a, Abcc4, Ugdh, Pold4, Pgrmc1, Cdv3l1, Wdr83os, Pabir1, Urgcp, Comt, Slc27a2, Inmt, Igfbp2, Napa, Proc, Pah, Rdh16,
Cltc, Slc7a9, Btf3, Tmem252, Lmcd1, Esd, Tnfrsf12a, Sdhb, Ak3, Fbp1, Adora3, Park7, Srsf5, Bkgd, Gsta3, Tst, Lyplal1, Ndel1, Echdc2, Gucy1b2, Ifrd1, Cog2, Xpo1, Trappc1, Acsm2,
Cyp3a18, Hadhb, Acaa2, Bckdhb, Tagln2, Adhfe1, Ehhadh, Fmo1, Acsl4, Dcxr, Slc37a4, Impact, Pecr, Rps11, Cd74, Mrpl43, Glod5, Rbp1, Abhd17c, Oxa1l, Ammecr1l, Dpyd, Ppcs, Nme3, Ddc,
Atp6v0e2, LOC366772, Hspa4, Pck1, Cyp2e1, Gda, Mrps5, Upb1, LOC690109, Dstn, Ccn2, Tmem14c, Gdi2, Rbbp7, Slc22a1, RGD1564906, Per1, Sft2d2, Nat8f3, Rida, Eif5, Vapb, Sparc, Gadd45a, Retsat,
Smad5, Atp5mc3, Tsc22d1, Irak2, Rpl10, Zfp354a, Gnb1, Uso1, Grhpr, Cpeb4, Folr1, Psat1, Gars1, Glul, Cops4, Podxl, Arf4, Zeb1, Adamts1, Pip4k2c, Trim35, Hao2, Rin2, Fermt2, Nr1h4,
Psma1, Fzd5, Hibadh, Etf1, Rpl6, Lama1, Hspbap1, Dio1, Tfrc, Rbis, Rhoc, Pawr, Hspa8, Hopx, Rpl39, Fhl1, Fads1, Aldh6a1, Acadl, Banf1, Abcb6, Rab29, Pklr, Btg2, Minpp1,
Emc3, Ube2b, Cwc27, Cyp3a23-3a1, Epb41l5, Nsmaf, Dlg1, Acaa1b, Zfp330, Lamp2, Eif4a1, Dnpep, Stat3, Fth1, Plekhb2, Rpsa, Scnm1, Cdh1, Psmb3, Gstt3, Nfe2l2, Decr1, Tceal8, Plpp2, Clk4,
Calm3, Lage3, Eci3, Swi5, Perp, Pcbp1, Odc1, Spp2, Hadh, Atf3, Tbce, Dab2ip, Haao, Cpq, Vps51, Slc3a2, Resf1, Nudt16l1, Ube2j2, Lrp2, Prodh2, Snw1, Rtcb, Tmem183a, Pacsin2,
Pxmp4, Slc22a12, Plac8, Uap1l1, Mrps33, Glyatl2, Slc20a1, Cyb5a, Akr1a1, Csrp1, Ren, Cstb, Gamt, Klk1b3, Dgkg, Auh, Mpc1, Itprid2, Snx5, Suclg1, Pllp, Plpbp, Gsta2, Hmga2, Rapgef5,
Baiap2, Cib1, Herpud1, Ephx1, Ethe1, Cd63, Exosc5, Ctsf, Rab11a, Acsl3, Khk, Rbm39, Ctsl, Bsg, Mccc1, Dmgdh, Msrb1, Src, Krt7, Cxcl10, Pacc1, Secisbp2l, Crem, Sfrp2, Hprt1,
Adi1, Ece1, Selenof, Ccni, Ezr, LOC120101643, Pyroxd2, Echs1, Ppfibp1, Mapk6, Atp5f1c, Tns1, Agxt2, Dlc1, Cryz, Stxbp3, Dusp7, Slc30a9, Olfml1, Spag9, Kti12, Srrm2, Ythdf3, Ripk4, Ubl3,
Cela1, Rab11fip5, Ibsp, Arpc1a, Ranbp1, Dram2, Arl8b, Ubald1, Use1, Dpp7, Zfand6, Mgll, Manba, Cmbl, Dnajb9, Clu, Ppp2ca, Kmo, Dnaja2, Eif2s1, Vmp1, Tmlhe, Fgl2

Down-regulated or lower (302):
Urod, Slc25a45, Klhdc8a, Atp5po, Jtb, Zmynd8, Pola2, Kiaa1191, Chpt1, Txn1, Septin4, Timm13, Hsbp1, Prdx2, Hspe1, Dynll1, Cryab, Ip6k1, Aadat, Dcn, Hmgn3, Tmem256, Ccdc47, Samm50, Tceal9,
Cisd1, Acadm, Anapc5, Mrpl28, Gatm, Nit1, Gss, Cdip1, Atp5mc1, Coa5, RGD1561181, Mdh2, Tmed9, Lamp1, Mrps12, H1f0, Nid2, Eln, Plin3, Sdf4, Mrpl9, Bach1, Cisd3, C1qbp, Tnni3,
Slc45a3, Ca2, Anxa5, Ndufb10, Slc22a18, Ndufa3, Ugp2, Cdhr5, Marcks, Pfdn5, Spp1, Etfb, Pcolce, Ccng1, Nedd8, Ybx1, Rbpms2, Calm2, Haus4, Acyp1, Ndufa5, Slco1a1, Cpd, Ahcy, Entpd4,
Irf2bpl, Lrpap1, Ppp1r1a, Man1c1, Cxxc5, Ypel3, Zfp36l2, Clp1, Mrpl27, Tm9sf2, Fam98a, Pts, Epcam, Mxd4, Ndufs2, Mal2, Ldhb, Vdac3, Nr0b2, Slc25a30, Cisd2, Plaa, Nudt4, Gbe1, Crym,
Polr2f, Pole4, Bpnt1, Kank1, Ctbp1, Vim, Canx, Id2, Snn, Ppp1cc, Psma6, Rmnd5a, Nomo1, Tubb5, Cdkn2c, Hnrnpk, Luc7l2, Gpx3, LOC685548, Crat, Slc22a2, Pgam1, Dlat, Tnc, Arf5,
Micos10, Rpl21, Bend5, Akr7a3, Popdc2, Slc16a1, G6pc1, Prph, Tpt1, Stmp1, Espn, Ndufb11, Iah1, Sdc2, Rpl29, Junb, G0s2, Cuta, Hacl1, Lypla1, Flna, Rere, Macroh2a1, Mrps7, Umod,
Pfdn1, Slc6a12, Ndufs7, Cyp4a8, Atp6ap2, Gpm6a, Slc17a5, Bri3, Nme2, Col18a1, Ggh, Gldc, Apcs, Psmg1, Aspa, Atp5mc2, S100a1, Guk1, Agpat1, Mrfap1, Vdac2, Sec11a, Rps8, Ndufs6, Pgk1,
Osgin1, Tmem254, Ran, Fst, Slc38a2, Acss2, Pcca, Thap3, Gclm, Hdac6, Eif4g2, C13h1orf116, Sult1a1, Rps19, Spop, Msl2, Stt3b, Sostdc1, Cbx6, Nherf1, Ndufb7, Rpl32, Ndufaf8, Osbpl9, Tcp1,
Alas2, Immt, Cnot8, Sf3b2, Ephx2, Cdipt, Calb1, Mif, Zfp36l1, Yme1l1, Mavs, Tmed10, Sod1, Coq7, Rps3a, Ndufb8, Hnmt, Wbp2, Tff3, Slc6a18, Uqcrh, Rpl12, Gclc, Taldo1, Ctsh,
S100a4, Slc25a3, Nr2f2, Map4k3, Slc38a3, Rap1gap, Egf, Hspb6, Ermp1, Ankrd13c, Cox5a, Acadvl, Slc7a12, Mrpl17, Ndufb5, Furin, Mpst, Hmgb2, Itm2c, Rpl23, Tmed7, Ppfia4, Tagln, Chchd3, Tuba1b,
Psme1, Nlrp6, Macrod1, Snx3, Acy1, Cycs, Mpnd, Hsd17b1, Kcna2, Cops9, Cfl1, Tacr1, Fos, Akr1b1, Agrn, Atp1b1, Tmbim6, Acox1, Cltrn, Serp1, Thap4, Elovl1, Lypla2, Tmem50a, Bmp4,
Clcnka, Fxyd2, LOC103690178, Atp5mf, Atp5pb, Zfp36, Anpep, Rps15, Atp5f1a, Slc4a4, Gstp1, Rhoa, Nrep, Txnip, Cyp2c11, Ldha, Rnf128, Isyna1, Mlycd, Cdc42, Igfbp5, Mtarc2, Ppp2r1b, Defb1, LOC100910973,
Galnt11, Rps17
